Organism: Homo sapiens
Source: Harmonizome dataset LINCS L1000 CMAP Chemical Perturbation Consensus Signatures
Set type: small molecule perturbation
Association: gene-small molecule associations by differential expression of gene following small molecule perturbation
Measurement: gene expression by L1000 assay

Increased expression (2):
- IKZF1 (IKAROS family zinc finger 1)
- SNAP25 (synaptosome associated protein 25)

Decreased expression (2):
- TUBB6 (tubulin beta 6 class V)
- NFATC3 (nuclear factor of activated T cells 3)

Gene list: BRD-K99195899
